# Gene inhibition affects response to bacteria in THP-1, Mycobacterium tuberculosis variant bovis BCG 10 MOI

Organism: Homo sapiens
Source: BioGRID ORCS
Library: Human CRISPRi sgRNA library Dolcetto (CRISPRi, inhibition, dCas9-KRAB)
Format: Pool, positive selection
Genes scored: 491
Analysis: Log2 Fold Change (L2FC)
Study: Lai Y (2020), PMID 32970993

Inhibition of the hit gene results in increased resistance to Mycobacterium tuberculosis variant bovis BCG

Hits (491):
YPEL5, TYK2, WDR26, IFNAR2, ARNT, IRF9, IFNAR1, NNT, STAG2, SERF2, UBE2H, AHR, KDM4A, DPY30, MEMO1, SUPT7L, SCTR, PHIP, CTNNBL1, TP73, TMEM70, PHF6, MCTS1, STAT2, UCHL5,
INO80B, NONO, GNAI2, NFRKB, BAX, UBA7, CHMP6, LARP4B, ATOSB, NIPBL, CBLL1, USP7, ACO2, C6orf136, ATP5MG, ATP5MJ, PCGF6, RBM6, NDUFB9, PCGF1, OXSM, UBE2L6, PINK1, HSH2D, ATP5PF,
UBE2E1, SLC7A11, UCHL3, SMC1A, RAD21, MCMBP, NDUFC1, MAEA, MAF1, PAXIP1, CREBBP, CHMP5, CRHR1, MAP2K6, KPNB1, SPINT1, PLAGL2, IDH2, PYURF, PIGY, CHEK2, JAK1, IRAK1, ATP5MF-PTCD1, ATP5MF,
PTCD1, NUP153, FLOT1, TRAF6, MTPN, GID8, SEMA3G, NDUFS4, CCNC, FLCN, PLD6, ZRSR2, NENF, CSDE1, PAXBP1, TRERF1, CDKN2C, BIK, NCKAP1L, NDUFA8, DNAJC30, RAD23A, ARIH2, ATP5F1E, RBM42,
KAT2A, MXI1, BCL2L11, LAMTOR5, LGALS9, NUFIP2, DENR, ATP5F1C, SSTR5, ATAD1, UTY, A4GALT, MIPEP, TRPC4AP, TADA1, KPNA6, HSPA4, FSTL3, EP400, BAHD1, DMAC2, SLC15A1, SNTA1, ARF1, KPNA1,
HELZ2, MGA, SUV39H1, FAM47B, PRR14L, ZFC3H1, RGS14, LAMTOR2, BABAM2, APEH, OTUB1, PRR16, ATP5PO, RPS6KA4, GPR162, INTS10, IMMP2L, ATP5PB, ITGB2, TRIM25, MAP3K4, BABAM1, PTGER3, IFIT1, GIGYF2,
RHBDD2, MAU2, MTIF2, GMEB1, SLFN5, NDUFA12, SLC35H1, ACACA, UQCRB, NDUFAF4, NFIL3, ZDHHC17, ZC3H18, WBP1L, NPY1R, TRMT61A, RASA4B, NAA15, S1PR3, NDUFB6, METTL3, GNA13, KLHDC10, LOXL4, SSB,
FUNDC1, FNIP1, ZBTB14, EP300, DNTTIP1, RPAP3, UQCRQ, STT3B, HRCT1, MAPK14, IQGAP2, CDK3, BOD1, RAB11A, PARD3B, NDUFA1, BAK1, SNTG2, FOSL2, NDUFV1, SMAD4, KRABD4, ACTR5, CHUK, ZC3H10,
PAQR8, PDE6G, TRIM31, NF1, MMP19, CCDC6, TNPO3, ASH2L, SPPL3, CAMK2N1, FBN2, ANP32B, SGK3, MYO5A, RALGAPB, PROSER1, ELOC, RPRD1B, CCAR2, UHMK1, BRCC3, MIER3, RHBDF2, TRMT6, LRPPRC,
DNAJA2, GRK7, ZNF717, CIPC, PITPNB, BLOC1S5, PIAS1, ATF4, MBD4, NO_CURRENT_7, OGFR, ABCF2, SLC7A5, LENG8, DNAJA1, RBM26, NDUFS7, NDUFAF2, SALL2, SRRM1, CWC15, EMC7, UQCC1, LGALS9B, ECSIT,
UBE2E2, RNF31, EBI3, RBM48, LUC7L2, TBC1D24, NDUFA13, NDUFB4, RRAGC, SIAH3, BBC3, FAM193B, NFE2, SNRNP25, ZNF628, LMO4, PDE12, TMEM255B, B3GLCT, SIAH2, ZBTB24, NDRG1, KIF2B, RALY, KHSRP,
TAX1BP1, ZFR, DIAPH3, ZNF598, ABHD3, ST3GAL4, COX16, AHSA1, UQCRC2, ANKH, TTLL12, MED13, FYRD1, WWTR1, MPC1L, RNPEPL1, BCAR1, RBM10, BCORL1, HTATSF1, AHCTF1, PRMT3, PSME2, PPP2R5E, DNAH6,
ATP5F1D, SLC39A8, R3HDM1, GTPBP3, CC2D1A, GMEB2, FAM241A, UQCR10, SH3BP4, RBM7, ZAR1, INO80C, DCAF12, SPEN, CDK12, SPTAN1, R3HCC1L, ZKSCAN3, ERP44, RSRC1, ARHGAP9, TLN1, NO_CURRENT_220, SNRNP70, KRTAP22-1,
MIF4GD, ANKRD17, PKD2L2, HMBS, SHH, SBNO2, CENPB, SLC25A15, PROSER3, TTLL2, GLRX5, ZNF638, FBXO38, HM13, PMAIP1, STRN, PKMYT1, ZSWIM8, MMP13, MXD1, ZNF543, IFNGR2, CLPX, MAX, SERP2,
ALAS1, TTLL9, CGGBP1, STH, SLC43A1, THRA, RAP1A, FKBP1A, VIRMA, CLPP, TADA3, ZFAT, BRK1, ATXN7L2, ZNF764, COX18, KLF11, VPS36, FHIP1B, DDA1, DRD2, HMGN2, TNR, ATP5MC3, LAPTM4A,
RBL1, CTSG, YWHAE, DPPA4, VPS25, OPN1SW, FAM133B, RFX7, PFKFB2, ARL8A, CSNK1D, GPI, ZMAT5, DDX1, INPP5A, LDLRAD2, RIOX1, LYSMD2, TFPI2, KCNMB4, RADIL, PHF10, TARBP1, ARRDC3, TBC1D14,
LINC02694, KDM3B, ASCC2, LAMTOR3, MYO1G, IL3, PLA2G7, TNRC18, ATXN7, RHOG, CERS6, TTLL1, EIF1, NCOA6, VAT1, FASN, VAV1, E2F6, TXN2, CCDC175, NOTCH3, DMD, CHKB, RRAGA, BCL10,
DET1, BAHCC1, RASGRP2, AK4, FGFR1, CYBA, GRSF1, RNF146, FBXO43, ASIC3, BBX, ENG, NDUFAF6, NR2F2, AMIGO1, IFITM1, IFIT2, TMEM120A, RAB44, PIAS4, SMIM24, MOB4, ZBTB7A, PWWP3B, ARMCX4,
SS18L1, PRR14, LCTL, ZNF292, HERC5, EED, STAG1, TIGD2, MIEF1, NDUFAF5, STAT3, SPCS1, FSTL5, ARMC5, PSTPIP1, CCDC42, TSLIG2, G6PD, ATP5F1A, CXXC1, ARMH3, HIVEP2, U2AF2, TNXB, PGLS,
SAG, ITGB6, MID1IP1, PCDHAC1, TGM2, PYCR3, MRPL3, TRIM49, RABGAP1, MARK1, RPS25, NDUFAF7, GBX2, OR2A7, AIFM1, SLC35A4

Cells: THP-1 (Monocytic Leukemia Cell Line)
Setup: Bacteria Exposure, 3 Days, Mycobacterium tuberculosis variant bovis BCG 10 MOI
Phenotype: response to bacteria
